Organism: Homo sapiens
Source: Enrichr library LINCS L1000 Chem Pert
Set type: genes differentially expressed after treatment with a drug or compound
Resource: https://clue.io/

Up-regulated or higher (79):
A1CF ACSBG1 ACTC1 ACTG1 ADAMTS9 ADCY2 ADGRB1 AFM AGXT AKR1C1 ANXA11 AP3S2 APOC1 APOC4 APPBP2 ARHGAP25 ARID1A ARPP19 ASGR2 ASH1L ASMT ATG12 ATP4B ATP9B ATXN7L1
BAHD1 BAX BBS7 BCL2L10 BHLHE40 BIN1 BLNK BLOC1S1 BRCA2 C2 C2orf72 C6orf62 CARMIL1 CCDC33 CCDC40 CCL5 CD7 CDK10 CEP83 CEP97 CKLF CRB1 CROCC DCPS DEPDC1
DEPDC5 DNAAF2 DNAH3 DPM2 ECEL1 EDN1 EHD1 EHMT1 EMC7 EPHB2 ESRRA FAM135A FGFR2 FOXJ3 GABRA4 GCAT GP2 GPATCH8 GUCY1B1 H2AC11 HADHB HESX1 HLA-DRA HSD17B12 IGHM
RAB27A TIMCC TLR4 XBP1

Down-regulated or lower (74):
ABCD3, ACLY, ADRA1A, ANK2, ARID4B, ARPP19, CMAS, CTNNA1, CUL9, DNMT1, DTNA, FGFR4, FOXM1, FTSJ1, HAVCR1, HSPA13, HUS1, ID4, IDH2, IDH3B, IFT81, IL16, IMPG1, IPPK, IQCH,
ITGA2, ITPR1, KRT84, L1CAM, LAMB4, LAMP2, LMF1, LMF2, LMO4, LOX, LPAR2, LSM14A, MAPRE3, NPR1, NPR2, NPTN, NQO2, NR3C1, NRXN3, PATJ, PCBD1, PCMT1, PLEKHH3, PMS2P5, POU3F2,
PPP1R14B, PRLH, PRNP, RB1, RETSAT, RPA1, RREB1, SERPINB13, SFRP1, SIGLEC8, SLC26A1, SLC29A1, SMYD3, SPINK2, SYTL2, TBC1D1, TCTA, TEAD3, TIMM22, WSB1, ZFAND5, ZNF407, ZWINT, ZXDB

Gene set: CPD003 MCF7 6H-flubendazole-10.0
